Set: BRD-K42191735_buparlisib_HCC515_24_h_1.11_um
Species: Homo sapiens
Database: Harmonizome dataset LINCS L1000 CMAP Signatures of Differentially Expressed Genes for Small Molecules
Set type: small molecule perturbation
Association: gene-small molecule associations by differential expression of gene following small molecule perturbation
Measurement: gene expression by L1000 assay

Increased expression (47):
1060P11.3 ABCA1 ABLIM1 ALCAM ARMCX2 BEX1 C3 CA12 CCDC92 CD9 CDH11 CLIP3 COL1A2 CRIP1 EMP2 ERBB2 F3 FN1 GFOD1 H1-10 H2AC6 H2BC21 H2BC5 LGALS8 LMO3
LRIG1 MARCKSL1 MSLN MT1H MT1HL1 MT1X OLFML2A PAN2 PBX1 PDE8B PDZK1IP1 PGLS POSTN QSOX1 SLC2A10 SLC39A8 SLPI SMAD3 SPRY1 STAT6 UCHL1 UCP2

Decreased expression (46):
IKZF1, MAP7, INPP4B, SERPINA1, PLAGL1, SRSF6, TMPRSS2, COL15A1, HS3ST1, PCSK1, LRRN3, MAF, SPARC, FABP1, SCG2, FABP5, MAN1A1, HBB, EEF1A2, GULP1, OAT, BCLAF1, SERPINE2, DNAJC6, MME,
RCAN1, IGFBP3, CX3CR1, EREG, CDC42, FOLR1, ID3, ZEB2, FKBP14, CXCL5, VCAN, LTF, SLC3A1, PPARG, EDNRA, NUTF2, PDE4B, BLNK, PSMG1, PRKACB, MMP12
